Organism: Homo sapiens
Source: Enrichr library LINCS L1000 Chem Pert
Set type: genes differentially expressed after treatment with a drug or compound
Resource: https://clue.io/

Up-regulated or higher (18):
- ABCC5 (ATP binding cassette subfamily C member 5)
- ARL4C (ARF like GTPase 4C)
- CD9 (CD9 molecule)
- CHST2 (carbohydrate sulfotransferase 2)
- CLC (Charcot-Leyden crystal galectin)
- CPA3 (carboxypeptidase A3)
- EFNB2 (ephrin B2)
- IARS2 (isoleucyl-tRNA synthetase 2, mitochondrial)
- KRT19 (keratin 19)
- MLLT11 (MLLT11 transcription factor 7 cofactor)
- MPO (myeloperoxidase)
- PFKM (phosphofructokinase, muscle)
- PRG2 (proteoglycan 2, pro eosinophil major basic protein)
- RAC2 (Rac family small GTPase 2)
- SPINK1 (serine peptidase inhibitor Kazal type 1)
- SPON1 (spondin 1)
- TOB1 (transducer of ERBB2, 1)
- VAV3 (vav guanine nucleotide exchange factor 3)

Down-regulated or lower (48):
NUPR1, PEG10, STK10, PTGDS, MX1, PLXNB2, EDN1, SCD, BBOX1, ABHD6, EGF, ADM, BEX1, WARS1, CRYAB, TNFSF13, CALR, SESN1, TUBB2A, USP6NL, SERPINA5, CD24, AQP3, ICAM1, AKR1B10,
CEACAM6, CRABP2, IGFBP3, CCL2, TMEM45A, CXCL13, ITGAM, MGLL, PALLD, ALDH1A1, SAMD4A, CXCL8, L1CAM, RRAGD, CPE, MATN2, TFF1, FGF13, RARRES2, SULT1C2, ACSL1, PLIN2, ATP6V1D

Gene set: LJP005 HA1E 24H-SB590885-0.12
